Organism: Homo sapiens
Source: Enrichr library RummaGEO DrugPerturbations 2025 (part 1 of 2)
Set type: genes differentially expressed after treatment with a drug or compound
Resource: https://rummageo.com/

Up-regulated or higher (1735):
AAR2, ABCC1, ABCF1, ABI1, ABITRAM, ABLIM1, ABRACL, ACBD3, ACIN1, ACKR5, ACOT12, ACOX1, ACP2, ACTG1, ACTL6A, ACTN4, ACTR5, ACVR1B, ADAM17, ADAM21, ADAR, ADCY10, ADIPOR2, ADM2, ADNP,
ADPRM, ADRB1, AFF4, AFG2B, AFTPH, AGO1, AGO3, AHDC1, AHNAK, AHSA1, AIRIM, AKAP10, AKAP13, AKAP8L, AKIRIN1, AKT1S1, ALAS1, ALDH8A1, ALKAL2, ALKBH7, ALPK3, ALS2, AMMECR1L, AMZ1, ANKRD11,
ANKRD12, ANKRD40, ANKRD42, ANKRD50, ANKRD52, ANKRD6, ANKS1A, ANP32B, ANPEP, AOAH, AOC2, AOC3, AP1M1, APEX1, APOBEC3G, APOBR, APOE, APOL6, APP, ARCN1, AREL1, ARF1, ARHGAP17, ARHGAP19, ARHGAP30,
ARHGAP35, ARHGAP5, ARHGAP9, ARHGDIB, ARHGEF11, ARHGEF2, ARHGEF3, ARID1A, ARID3A, ARID3B, ARK2N, ARL5B, ARL6IP1, ARL6IP5, ARPC5, ARRDC2, ARRDC3, ASB6, ASB7, ASH1L, ASNS, ASPM, ASXL2, ATF7IP, ATG14,
ATG16L1, ATG4A, ATG9A, ATMIN, ATOSA, ATOSB, ATP1A4, ATP6AP2, ATP6V0A1, ATP6V0C, ATP6V0D1, ATP6V1A, ATP6V1B2, ATP6V1C1, ATP6V1D, ATP6V1E1, ATP6V1G2, ATRN, ATXN1L, ATXN7, ATXN7L2, ATXN7L3, AURKA, AURKAIP1, AURKC,
AXIN2, B3GNT4, B4GALT4, B4GALT5, BAG3, BAK1, BAZ2A, BCL10, BCL11A, BCL2L12, BCL9L, BCO2, BFAR, BICD2, BICRA, BIRC2, BLMH, BLOC1S3, BLTP1, BMF, BNIP2, BNIP3, BNIPL, BOD1L1, BPTF,
BRAF, BRD1, BRD2, BRD4, BRPF3, BRWD1, BSN, BTBD10, BTBD7, BTBD8, BTG1, BTN2A1, BTN3A1, BTN3A3, BTRC, BUB1, BUD31, C18orf32, C1D, C1orf116, C1orf52, C20orf204, C2orf69, C5orf15, C6orf62,
C9orf152, C9orf78, CAB39, CACTIN, CACUL1, CALB2, CALHM2, CAMLG, CANX, CAP1, CAPN7, CASP3, CASP8, CASP8AP2, CASP9, CATSPER3, CBFA2T2, CBL, CBLL1, CBX1, CCAR2, CCDC117, CCDC13, CCDC134, CCDC17,
CCDC186, CCDC30, CCDC6, CCDC62, CCDC71L, CCDC81, CCDC9, CCDC97, CCNB1, CCNB1IP1, CCNB2, CCNF, CCNG1, CCNG2, CCNK, CCNT1, CCR6, CCR9, CD160, CD44, CD48, CDC20, CDC42SE1, CDCA2, CDCA8,
CDK11A, CDK12, CDK7, CDK8, CDKN1B, CDKN2A, CDYL2, CEBPB, CELF1, CEMIP2, CENATAC, CENPA, CENPF, CEP120, CEP170, CEP295, CEP350, CEP76, CEP95, CEPT1, CERS2, CERT1, CES2, CFLAR, CHAC1,
CHD4, CHD6, CHD8, CHGB, CHMP2B, CHMP4B, CHRNA10, CHRNA9, CIITA, CILK1, CIRSR, CITED2, CKAP5, CKS2, CLCN6, CLDN12, CLIC4, CLIP4, CLN3, CLPTM1, CLTA, CMTM6, CMYA5, CNEP1R1, CNNM2,
CNNM4, CNOT12, CNOT4, CNOT8, CNST, CNTF, COG7, COL11A2, COX19, COX7A2L, CRAMP1, CREBBP, CREBRF, CREG1, CRHR2, CRK, CRKL, CRLF3, CRTAP, CRTC2, CRYBG3, CSDE1, CSNK1D, CSNK1G1, CSNK1G3,
CSNK2A2, CSRNP2, CTNNA1, CTNNB1, CTNND1, CTSG, CTSK, CTTNBP2NL, CUL4B, CYB5D1, CYLD, CYP3A5, CYP3A7-CYP3A51P, DAG1, DAGLB, DAZAP1, DAZAP2, DBF4, DCAF1, DCAF12, DCAF4L1, DCAF7, DCK, DCP1A, DCTN6,
DDIT4, DDOST, DDR2, DDX18, DDX6, DEF6, DEPDC1, DERL2, DEXI, DFFB, DGUOK, DHX16, DHX38, DHX40, DHX8, DHX9, DIP2B, DLG1, DLGAP4, DNAJB4, DNAJC25, DNAJC27, DNAJC5, DNAL1, DNAL4,
DOK3, DOK4, DOLPP1, DPEP3, DPP8, DRAM2, DRP2, DSCAM, DSTYK, DTD1, DUS3L, DUSP12, DYNC1H1, DYRK1A, DYRK1B, E2F6, EAF1, EBLN2, ECD, ECSIT, EDC3, EEF1A1, EEF1B2, EEF1D, EEF1G,
EEF2, EEIG2, EFCAB14, EGR1, EHD1, EIF1, EIF2A, EIF2S3, EIF3C, EIF3F, EIF4A1, EIF4B, EIF4E2, EIF4EBP1, EIF4G2, EIF5, ELK4, ELMO2, ELOA, ELOF1, EMC3, EMILIN2, EP300, EPC1, EPG5,
EPGN, EPHX1, ERCC3, ERCC5, ERG28, ERGIC3, ERH, ERLEC1, ERMP1, ERN1, ERP29, ERRFI1, ERVFRD-1, ERVK3-1, ESAM, ESCO1, ESPL1, ESS2, ETV3, ETV6, EVI2A, EVI2B, EXD2, EXOC8, EXPH5,
EXTL2, EYA3, EZH1, FAM107B, FAM110A, FAM120AOS, FAM133B, FAM168A, FAM168B, FAM20A, FAM222B, FAM234B, FAM32A, FAM43A, FAM53C, FAU, FBRS, FBXL18, FBXL20, FBXO11, FBXO22, FBXO3, FBXO31, FBXO32, FBXO6,
FBXW2, FBXW7, FEM1B, FHIP2A, FITM2, FLCN, FLII, FNDC3A, FNIP1, FOS, FOSB, FOXJ3, FOXK1, FOXO3B, FOXO4, FRAT2, FRS2, FSTL1, FTH1, FTL, FUBP1, FURIN, FXR1, FXR2, FYN,
FZD2, GABARAP, GABARAPL2, GABRR2, GAN, GARIN1A, GARS1, GATAD2B, GBP1, GBP2, GCC1, GCC2, GCNA, GCNT7, GDAP1, GDAP1L1, GDE1, GFOD2, GGCX, GHITM, GID8, GIMAP6, GIPC2, GLMP, GLTP,
GNAT2, GNRH1, GNS, GOLGA2, GOLGA4, GOLGA6L4, GOLGB1, GON4L, GOSR1, GPATCH11, GPATCH8, GPBP1, GPCPD1, GPD1, GPN2, GPR83, GRB2, GRIN2C, GRK7, GRN, GSK3A, GSK3B, GSPT2, GTF2B, GTF2F1,
GTF3C4, GUCA1B, GZF1, H2BC21, HAL, HAPSTR1, HAVCR2, HAX1, HBP1, HDGF, HECA, HECTD1, HELB, HELZ, HELZ2, HERC1, HERPUD1, HEXIM1, HIC2, HIF1AN, HIGD2A, HINT1, HIVEP1, HIVEP2, HLA-E,
HMBOX1, HMGB2, HMGCR, HMGN2, HMGN4, HMGXB3, HNRNPA1, HNRNPL, HSBP1L1, HSD17B11, HSP90AB1, HSP90B1, HSPA13, HSPA1B, HSPA5, HSPA8, HUS1, HYCC2, ICAM3, ICE1, ID1, ID2, IDH1, IDS, IER3,
IER5, IFIT1, IFIT1B, IFIT2, IFIT3, IFT52, IGBP1, IGF2R, IGHMBP2, IL12RB2, IL16, IL17RA, IL20RB, ILRUN, INO80D, INPP5K, INTS14, INTS5, IP6K1, IP6K2, IPCEF1, IPO5, IPO7, IQUB, IRF2BPL,
IRF9, IRGQ, IRS2, ISCU, ISL2, IST1, ISY1-RAB43, ITGA2, ITGA5, ITM2B, ITM2C, ITPKC, ITPRIP, JADE2, JAK1, JAM2, JARID2, JDP2, JMJD1C, JMJD6, JMY, KANSL1, KAT6B, KBTBD2, KBTBD6,
KBTBD7, KCNE5, KCNN4, KCTD1, KCTD10, KCTD13, KCTD2, KCTD5, KCTD9, KDELR1, KDM2A, KDM3A, KDM4A, KDM4B, KDM5A, KDM5B, KDM7A, KHDC4, KHNYN, KIAA0232, KIAA1614, KIDINS220, KIF14, KIF18B, KIF20A,
KIF21B, KIF2C, KIF3B, KIF3C, KIF4A, KIF9, KLHL11, KLHL15, KLHL18, KLHL20, KLHL21, KLHL24, KLHL28, KLHL36, KLHL41, KLK14, KMT2A, KMT2B, KMT2C, KMT2E, KMT5A, KMT5B, KPNA1, KPNA2, KPNA6,
KTI12, LAMP1, LAMP2, LAMTOR3, LAMTOR5, LAPTM4A, LAPTM4B, LAPTM5, LARP1, LARP7, LASP1, LATS1, LCOR, LDAF1, LDLR, LEO1, LGALS8, LIMA1, LIMCH1, LIN7C, LIX1L, LMBR1L, LMO2, LMTK2, LNPEP,
LONP1, LPGAT1, LRIG2, LRIT3, LRP10, LRP6, LRRC57, LRTM3, LSG1, LSMEM1, LTAP1, LUZP1, LVRN, M6PR, MACF1, MACO1, MAFG, MAGT1, MAML1, MAP1LC3B, MAP1S, MAP2K3, MAP2K6, MAP3K11, MAP3K12,
MAP3K13, MAP3K2, MAP3K3, MAP3K9, MAPK13, MAPK6, MAPK7, MAPKAPK2, MAPKBP1, MARCHF3, MARCHF8, MARF1, MARK2, MASP2, MAT2B, MBD1, MBD4, MBD5, MBIP, MBNL1, MBNL2, MBOAT4, MBTD1, MCC, MCL1,
MCTP1, MED13, MED13L, MED15, MED17, MED23, MED26, MED28, MED8, MED9, MEF2D, MEIOC, MEPCE, METAP1, METAP2, METTL16, METTL22, METTL9, MGA, MGAT4A, MICA, MICB, MIDEAS, MIGA1, MINAR1,
MINDY1, MINDY2, MIURF, MKI67, MKNK2, MKRN1, MKRN2, MKRN3, MLF2, MLLT10, MOB1A, MOB1B, MPHOSPH10, MREG, MRFAP1L1, MRPL10, MRPL13, MRPL30, MRPL44, MRPS33, MRRF, MSL2, MSN, MTG2, MTHFD2,
MTHFR, MTMR3, MTPN, MTRF1L, MTSS1, MUL1, MXD1, MYH9, MYL12A, MYL12B, MYLIP, MYLK2, MYLK3, MYSM1, MYT1, NAA16, NAA60, NACA, NACC1, NAIF1, NAPB, NAPG, NARS1, NAXD, NBDY,
NBPF1, NCBP2, NCKAP5L, NCOA3, NCOA6, NDE1, NDEL1, NDRG1, NECTIN4, NEK2, NEK7, NEURL1B, NEXMIF, NFAT5, NFE2L1, NFE2L2, NFKB2, NFYC, NIM1K, NIPAL3, NIPBL, NKAPD1, NKIRAS2, NKRF, NLE1,
NLK, NME1-NME2, NNAT, NOA1, NOL9, NOMO3, NONO, NPC1, NPC2, NPIPB12, NPRL3, NQO1, NR2C2, NR3C1, NRAS, NRBF2, NRBP1, NRDE2, NSA2, NSUN4, NUDT17, NUDT21, NUF2, NUFIP2, NUMB,
NUP160, NUP98, OAZ2, OGA, OMG, OS9, OSER1, OSTC, OTUD1, OTUD3, OTUD7B, OVGP1, PABPC1, PAK4, PALLD, PANK3, PAQR7, PARD6G, PBXIP1, PCDH10, PCF11, PCNP, PCNX3, PDCD10, PDCD11,
PDCD4, PDE1B, PDPK1, PDPR, PDRG1, PDZD8, PDZK1, PEX5L, PFDN5, PGAP1, PGK1, PHAF1, PHB2, PHC3, PHF12, PHF20L1, PHF21A, PHF3, PHF6, PHKG1, PI4K2A, PIAS4, PIGG, PIGT, PIK3C2A,
PIK3C2B, PIK3CA, PIK3CG, PIK3IP1, PIK3R1, PILRB, PIP5K1A, PKM, PLAG1, PLAGL2, PLCXD2, PLEKHA3, PLEKHA8, PLEKHB2, PLEKHM1, PLEKHM3, PLEKHO2, PLIN3, PLK1, PLOD3, PML, PMS2, PNRC1, POC1B-GALNT4, POFUT2,
POLR1A, POLR1D, POLR2A, POLR2B, POLR2M, POM121C, POTEF, PPAN-P2RY11, PPARD, PPFIA1, PPFIBP1, PPIL3, PPIL4, PPP1CC, PPP1R10, PPP1R15A, PPP1R15B, PPP1R18, PPP1R36, PPP1R3D, PPP2CA, PPP2CB, PPP2R1A, PPP2R5D, PPP3R1,
PPP4R2, PPP4R3A, PRAG1, PRDM11, PRDM15, PRDM2, PRDM4, PRKAB1, PRKAB2, PRKACB, PRKAR1A, PRKCQ, PROC, PROSER1, PROX1, PRPF18, PRPF38B, PRPF6, PRPF8, PRR11, PRR12, PRR14L, PRRC2A, PRUNE1, PSAT1,
PSD4, PSRC1, PTBP2, PTGES2, PTPN1, PTPN11, PTPRA, PTTG1, PUM1, PXDN, QPRT, QSER1, R3HCC1, RAB11A, RAB1A, RAB22A, RAB2B, RAB4A, RAB5A, RAB5B, RAB5C, RAB7A, RAB8B, RABEP2, RABGAP1,
RABGGTB, RACGAP1, RACK1, RAD54L2, RALGAPB, RANBP10, RANBP2, RANBP6, RANGAP1, RAPGEF2, RARA, RASL11A, RB1CC1, RBAK-RBAKDN, RBBP6, RBM15, RBM18, RBM22, RBM27, RBM3, RBM33, RBMS2, RBSN, RC3H1, RC3H2,
RDH16, REEP4, RELA, RELCH, REPS1, RERE, RESF1, REST, RETREG3, REV3L, REXO1, RFX1, RFX7, RGMB, RGS1, RHBDD3, RHOA, RIC1, RIGI, RILPL2, RIMBP3, RIOK3, RLF, RMP64, RNASE1,
RNASE3, RNASEH2A, RND1, RNF10, RNF103, RNF103-CHMP3, RNF111, RNF139, RNF145, RNF185, RNF19A, RNF24, RNF31, RNF38, RNF39, RNF41, RNF6, RNF7, RNFT2, RNMT, RNPS1, RO60, RP1L1, RPAP2, RPL10A,
RPL11, RPL13A, RPL14, RPL15, RPL17-C18orf32, RPL18, RPL18A, RPL19, RPL22, RPL23, RPL23A, RPL26, RPL27A, RPL28, RPL29, RPL3, RPL30, RPL31, RPL32, RPL34, RPL35, RPL35A, RPL36, RPL36A, RPL36A-HNRNPH2,
RPL37, RPL37A, RPL38, RPL39, RPL4, RPL5, RPL6, RPL7, RPL8, RPL9, RPLP0, RPLP1, RPLP2, RPS10, RPS11, RPS12, RPS13, RPS14, RPS15, RPS15A, RPS16, RPS18, RPS19, RPS2, RPS20,
RPS21, RPS23, RPS24, RPS25, RPS27, RPS27A, RPS28, RPS29, RPS3A, RPS4X, RPS4Y1, RPS5, RPS6, RPS7, RPS8, RPS9, RPSA, RPUSD4, RRAGC, RREB1, RRH, RRM2B, RRN3, RSL1D1, RSL24D1,
RTF2, RTN3, RTN4, RUFY2, RUMY1, RUMY2, RUMY3, RUNDC1, RYBP, S100A4, S1PR1, S1PR3, SALL2, SAMD8, SAMSN1, SAP18, SAPCD2, SAR1B, SARAF, SAT2, SBNO1, SCAF1, SCAF4, SCAF8, SCAMP2,
SCAMP5, SDCBP, SDCBP2, SEC24A, SEC24B, SEC24C, SEC61A1, SEC61A2, SECISBP2L, SELENOW, SEMA4D, SENP5, SEPHS1, SERINC1, SERINC3, SERINC5, SERPINH1, SERTAD1, SESN1, SESN2, SETD1A, SETD1B, SETD2, SETD5, SF3B3,
SF3B6, SFMBT2, SFPQ, SFSWAP, SFT2D1, SFT2D2, SGK1, SGO2, SGPL1, SH2B3, SH3BP5L, SH3D19, SH3GLB1, SHC1, SIN3B, SLC12A8, SLC1A5, SLC22A1, SLC25A30, SLC25A34, SLC25A44, SLC25A5, SLC25A6, SLC26A3, SLC2A1,
SLC2A3, SLC30A1, SLC35B2, SLC38A1, SLC38A2, SLC39A6, SLC39A7, SLC39A9, SLC3A2, SLC43A2, SLC5A10, SLC67A2, SLC6A4, SLC6A9, SLC71A1, SLC7A11, SLC7A5, SLC7A6OS, SLC9A1, SLFN12, SLU7, SMAD7, SMCR8, SMG7, SMG8,
SMIM17, SMIM26, SMIM29, SMIM3, SMN1, SMOX, SMURF2, SND1, SNIP1, SNPH, SNRNP200, SNRPB, SNRPB2, SNRPD2, SNURF, SNX11, SNX27, SNX3, SNX33, SNX9, SOCS4, SOCS5, SON, SOS1, SP100,
SP8, SPATA2, SPG7, SPOPL, SPPL3, SPRING1, SPRY4, SPTBN1, SPTY2D1, SRC, SRCAP, SRF, SRGAP2, SRGAP2B, SRGAP2C, SRGN, SRP14, SRPK2, SRRM3, SRSF4, SS18, SSH2, SSR2, SSU72, ST13,
STARD3NL, STAT3, STAU1, STIL, STING1, STK11IP, STK35, STK40, STRN4, STT3A, SUFU, SUGT1, SUMO2, SUN2, SUOX, SUPT6H, SURF6, SUSD2, SUSD6, SVEP1, SYCP2, SYF2, SYNGAP1, SYPL1, SYS1,
SYT12, SYTL2, SZRD1, SZT2, TAB2, TACC3, TADA2B, TAF1D, TAF4, TAF8, TAGAP, TAGLN3, TANK, TAOK1, TARP, TBC1D13, TBC1D17, TBC1D23, TBCC, TBCEL-TECTA, TCAF1, TCAIM, TCERG1, TCF20, TDG,
TECTA, TENT4B, TEP1, TERF2IP, TESK1, TESK2, TET3, TEX19, TFB2M, TFG, TFIP11, TGOLN2, THAP3, THG1L, THRAP3, THSD1, TIGAR, TIMP1, TKT, TLK1, TLK2, TLN1, TM2D2, TM2D3, TMBIM6,
TMCO1, TMED3, TMED7-TICAM2, TMEM101, TMEM115, TMEM127, TMEM128, TMEM154, TMEM161B, TMEM184B, TMEM184C, TMEM185A, TMEM222, TMEM248, TMEM269, TMEM33, TMEM50A, TMEM59, TMEM63B, TMEM87A, TMOD3, TMT1A, TNFRSF10B, TNFSF13B, TNRC18,
TNRC6A, TNRC6B, TOB1, TOB2, TOLLIP, TOM1L2, TOMM20, TOMM22, TOMM7, TOP1, TOR1AIP2, TP53BP2, TPD52L2, TPM3, TPRG1L, TPT1, TPX2, TRAF6, TRAM1, TRAPPC10, TREML2, TRIM11, TRIM28, TRIM38, TRIM4,
TRIP11, TRMT112, TRMT44, TROAP, TRPM4, TRRAP, TSC22D2, TSC22D3, TSC22D4, TSLIG2, TSPAN31, TSPYL1, TSSC4, TTBK2, TTC17, TTK, TUBA1C, TULP4, TUSC2, TWF1, TWNK, TXLNA, TXNDC11, TXNL1, TXNL4B,
TYW1B, TYW3, TYW5, UBA52, UBALD1, UBALD2, UBAP2L, UBE2C, UBE2H, UBE2O, UBE2S, UBE4A, UBL5, UBN2, UBOX5, UBXN1, UBXN7, UBXN8, UFC1, UGCG, UHMK1, UNC119, UNKL, UPF1, USF3,
USP19, USP30, USP32, USP38, USP4, USP42, USP8, USPL1, UTP14A, UTP23, UTP25, VAMP3, VCPIP1, VDAC2, VEZF1, VGLL4, VIM, VIRMA, VLDLR, VN1R1, VPS18, VPS26A, VPS26C, VPS72, VTI1B,
WAC, WASF2, WASHC2A, WASHC2C, WASHC4, WASL, WBP11, WBP2, WDR20, WDR26, WDR37, WDR45B, WDR47, WFIKKN1, WIPF2, WIPI2, WNK1, WNK4, WRAP53, WRNIP1, WSB1, WTIP, WWTR1, XAF1, XIAP,
XKR7, XKR8, XPO7, XRCC6, YBX1, YES1, YKT6, YLPM1, YOD1, YWHAB, YWHAZ, YY1AP1, ZACN, ZBED4, ZBED6, ZBTB20, ZBTB34, ZBTB38, ZBTB39, ZBTB4, ZBTB43, ZBTB49, ZBTB5, ZBTB6, ZBTB7A,
ZBTB9, ZC3H11A, ZC3H12A, ZC3H13, ZC3H15, ZC3H7B, ZC3HAV1, ZC3HC1, ZCCHC8, ZDHHC3, ZDHHC5, ZDHHC7, ZFAND3, ZFAND5, ZFC3H1, ZFP14, ZFP36L1, ZFP69B, ZFP82, ZFTA, ZFX, ZFYVE26, ZHX1-C8orf76, ZIK1, ZIM3,
ZKSCAN1, ZKSCAN4, ZKSCAN5, ZKSCAN8, ZMYM5, ZMYND8, ZNF10, ZNF106, ZNF107, ZNF12, ZNF121, ZNF134, ZNF136, ZNF14, ZNF140, ZNF155, ZNF16, ZNF160, ZNF175, ZNF189, ZNF197, ZNF211, ZNF224, ZNF226, ZNF227,
ZNF23, ZNF24, ZNF254, ZNF256, ZNF26, ZNF263, ZNF267, ZNF268, ZNF275, ZNF277, ZNF28, ZNF281, ZNF286A, ZNF292, ZNF3, ZNF30, ZNF304, ZNF317, ZNF322, ZNF329, ZNF333, ZNF337, ZNF343, ZNF35, ZNF350,
ZNF362, ZNF383, ZNF394, ZNF395, ZNF407, ZNF410, ZNF416, ZNF419, ZNF420, ZNF426, ZNF428, ZNF430, ZNF431, ZNF432, ZNF436, ZNF439, ZNF44, ZNF440, ZNF441, ZNF461, ZNF469, ZNF473, ZNF480, ZNF484, ZNF486,
ZNF510, ZNF543, ZNF549, ZNF557, ZNF559-ZNF177, ZNF561, ZNF564, ZNF567, ZNF568, ZNF569, ZNF570, ZNF571, ZNF579, ZNF581, ZNF585A, ZNF597, ZNF600, ZNF609, ZNF629, ZNF646, ZNF654, ZNF669, ZNF695, ZNF697, ZNF699,
ZNF7, ZNF706, ZNF708, ZNF709, ZNF714, ZNF721, ZNF746, ZNF761, ZNF764, ZNF77, ZNF773, ZNF776, ZNF778, ZNF791, ZNF792, ZNF793, ZNF8, ZNF805, ZNF816, ZNF829, ZNF84, ZNF844, ZNF845, ZNF888, ZNF92

Gene set: GSE171175,GSE171181 1 V 2 E7107 HUMAN
Study: GSE171175, GSE171181
